Gene set: LJP006 MCF7 3H-fostamatinib-10
Species: Homo sapiens
Database: Enrichr library LINCS L1000 Chem Pert
Set type: genes differentially expressed after treatment with a drug or compound
Resource: https://clue.io/

Up-regulated or higher (45):
ABAT, ABL1, ADGRE5, AGL, ASPN, BCL11B, CCL4, CCL5, CCND2, CDH1, CELF2, CX3CR1, CYP2A6, CYP2B7P, DDAH1, DDIT4, DLK1, ECM1, EFNB2, EGFR, FHL1, FOLR1, GPX2, GULP1, H2BC4,
IFI27, IGFBP7, IGL, KDM4B, MAF, MXRA5, MXRA7, NEBL, NIBAN1, P2RY13, PFN2, PLAAT3, PRUNE2, QDPR, SGCB, SOX9, TBCD, THBS2, TXNIP, VNN1

Down-regulated or lower (38):
ADM, ATF3, BAALC, BCL6, CCND1, CD47, CHN1, CSRP2, CSTA, DUSP4, FASTKD5, FOSB, GJA1, HMGCS2, HOXB7, KRT7, KYNU, LIMS1, LMO2, LOC100505650, MAFF, MREG, MYLK, PDGFA, PODXL,
PTGDS, RGCC, S100A7, SCD, SFN, SLC25A13, SLC30A1, SNAP25, SPP1, SPRED2, TFRC, TNFSF10, WNT5A
